Organism: Rattus norvegicus
Source: Enrichr library DrugMatrix
Set type: genes differentially expressed in rat or human cells and tissues after a compound
Resource: https://ntp.niehs.nih.gov/drugmatrix/

Up-regulated or higher (270):
Abcf1, Abcf2, Abi1, Abraxas2, Acy1, Adprs, Adss2, Akr1b15, Alb, Ampd3, Anapc11, Ap1ar, Araf, Arfgap3, Arl2bp, Arl8b, Armc10, Asns, Atf3, Atg101, Atp2b1, Atp6ap2, Atp6v0b, Atp6v1c1, Atp6v1f,
Brd2, Bri3, Brk1, Bzw1, C17h6orf62-ps1, C1qbp, Canx, Carhsp1, Casp4, Casp7, Ccdc86, Ccng1, Cd14, Cd44, Cdc42, Cdkn1a, Cdv3l1, Cfl1, Chac1, Cipc, Cldnd1, Clta, Cnn3, Cnppd1, Commd6,
Cox17, Ctsl, Cyp1a1, Ddx24, Ddx27, Dennd5a, Desi2, Dnajb9, Dnajc3, Dnase2b, Dnttip2, Dohh, Dot1l, Dpm2, Dynll2, Eef1b2, Eif2s1, Eif2s2, Eif3a, Eif3g, Eif4ebp1, Eif5, Emc3, Erlin1, Etf1,
Fads3, Fam98a, Fbl, Fen1, Fkbp1a, Fosl1, Fth1, Gadd45a, Gar1, Gars1, Gdf15, Glmp, Golga4, Gpnmb, Grn, Gspt1, Gsta2, Gtpbp2, Hadhb, Haus8, Hbp1, Hbs1l, Hectd1, Hmga2, Hmox1,
Hspa5, Hspa8, Hspb8, Iars1, Ifrd1, Il6st, Ipo4, Isg20l1, Jtb, Klf4, Klf6, Kmt5a, Lamp2, Lamtor1, Lars1, Ldha, Lgals3, Llph-ps1, Lmbrd1, LOC100912041, LOC103690178, Lrrc42, Lsm14a, Maml3, Manf,
Map2k1, Mapk6, Mgmt, Mrpl9, Mrps18b, Mrto4, Msl2, Msmo1, Mthfd2, Nap1l1, Ndrg1, Nifk, Nme1, Nme2, Nop53, Nop58, Npc2, Npm1, Nqo1, Nsa2, Ntmt1, Nudc, Nupr1, Oasl, Osbp,
Oser1, Osgin1, P2ry2, P4hb, Pabir1, Pacc1, Paics, Paox, Papola, Pdcd2, Pdrg1, Pelo, Pgk1, Phlda3, Plekhb2, Plk2, Plpp5, Pmm2, Popdc2, Ppa1, Ppp1r15a, Ppp4r1, Prps1, Prr13, Psat1,
Psma4, Psmd4, Ptpn11, Pts, Pttg1ip, Pum3, Qki, Rab11fip5, Rad23b, RGD1563521, RGD1565157, Rhog, Rnf10, Rnh1, Rnps1, Rpl10, Rpl10a, Rpl12, Rpl23, Rpl29, Rpp14, Rps17, Rps20, Rps3a, Rps5,
Rps8, Rpsa, Rsad2, S100a10, Sars1, Scnm1, Sdcbp, Sec22b, Secisbp2l, Serp1, Sert1, Sf3b2, Sft2d2, Slc17a5, Slc2a1, Slc35f5, Slc38a2, Slc3a2, Slc48a1, Slc6a9, Slc7a5, Smad5, Smpd1, Sod2, Spns1,
Srxn1, Stbd1, Stk10, Stmn1, Stx4, Sypl1, Tacr1, Taldo1, Tars1, Tcp1, Tecpr1, Tmbim6, Tmed7, Tmed9, Tmem147, Tollip, Tpm4, Trim35, Trnt1, Tsc22d2, Tsn, Ttc1, Ttn, Tuba1b, Txn1,
Txnl4b, Uap1l1, Ube2b, Ube2g2, Ube2j1, Ubr5, Utp3, Vdac2, Wbp2, Wdfy1, Wdr12, Wdr45, Wdr77, Yae1, Yars1, Ybx1, Ybx3, Ypel3, Zfp219, Zwint

Down-regulated or lower (330):
Hp, Mgst1, Tmem176a, Rps6, Fabp1, Dhrs1, C2, Cxcl11, Mrpl17, Dynll1, Lsr, C13h1orf115, Irf7, Vtn, Cnp, Zfp36l1, Tpt1, Nubp1, Rps19, Avpr1a, Arhgap8, Ndufa3, Abcb11, Tes, Apoc1,
Churc1, Tmem223, Prdx4, Atp1b1, Myh9, Calm3, Cyb5a, Tagln2, Orm1, Eci3, Cope, Rpl39, Cxcl9, Auh, Serpina3c, Atp5mc3, Tsen34, Nlgn2, Tagln, Plbd2, Gbe1, Baat, Hmgn3, Trak2, F10,
Slc16a3, Stap2, Azgp1, Yipf1, Psma5, Psme1, Arf4, Pdcd6ip, Agrn, Acadvl, Acadl, Slc40a1, Nme3, Nsdhl, Uqcrc2, Flna, Cpb2, Cyp2c22, Egln1, Txndc15, Bola1, Snx3, Alad, Ccl6, Ndufb11,
Wfdc2, Msrb1, Decr1, Snw1, Rbp1, Vmp1, Calm2, LOC120101643, Ppfibp1, Ndufb5, Dram2, Col18a1, Cr1l, RGD1564906, Serpina3m, Furin, Net1, Nfe2l2, Cdh17, Cyp4f6, Sub1, Psmb7, Swi5, Enpp1, Ube2l6,
Slc39a4, Psmb3, Atp5f1a, Stmp1, Lurap1l, Apoa5, Rack1, Tubb5, Higd2a, Rbis, Mal2, Rnf130, Cd302, Actl6a, Ptpn21, Ei24, Erp29, Hcfc1r1, Trap1, Tmem14c, Mpc1, Pyroxd2, Ywhah, Tceal8, Tmem134,
Ostf1, Plaat3, Pnp, Egln3, Serpina3n, Psmb9, Vegfa, Atp5f1d, Sdhb, Itih3, Cd1d1, Coa5, Tmem50a, Pkig, Emc10, Plpp2, Rida, Sptbn1, Itih4, Ndufb10, Psma1, S100a16, Ctdsp1, Gnb1, Ppp1ca,
Hprt1, Rnls, Cyp2c6, Atp5f1c, Cidea, Spp2, Wsb2, Clu, Slc22a1, Pdlim1, Rab11a, Serpina10, Cpn1, Prdx1, Rbbp7, C4bpa, Cldn3, F5, Apcs, Gstt3, Babam2, Apoa1, Rab17, Prelid1, Cavin3,
Anxa5, Tram1, Vamp5, Sh3bgr, Ldhal1, Nedd4, LOC685548, C9, Cd74, Mfge8, Cox7b, Selenop, Lgals3bp, Tm4sf4, Tubb4b, Plcg1, Ptgr1, Echdc2, Adtrp, Urod, Pah, Rnf5, Ndufb8, Prdx2, Glul,
Scp2, Dcakd, Selenbp1, Slc4a4, Acaa2, Atp5po, Trappc1, Atp5mc2, Lhpp, Rexo2, Cxxc5, Mrpl16, Aldh3a2, Uqcrh, Tspan3, Pigr, LOC120102456, Atp5pb, Cp, Tgm2, Hsbp1, Use1, Copz1, RGD1561181, Fam120a,
LOC100125365, Hrg, Rnpep, Ethe1, Serpinb9, Dstn, Selenof, Slc38a3, Pgam1, Adora3, Sorbs2, Selenow, Rarres2, Arl6ip5, Pkdcc, Akr7a3, Dpp4, Khk, Proc, Ugt2b15, Gc, Psme2, Psmb10, Ndufaf8, Rnase4,
UGT1A6, Bsg, Ubl3, Ndufa5, Hspe1, Gstm1, Srd5a1, Pgrmc1, Cyp2e1, Ctnnal1, Mtarc2, Slc12a7, Slc22a18, Rnf128, Naxe, Nipsnap3a, Cyp3a18, Urah, Vps9d1, Hnrnpa1, Dus1l, Cideb, Guk1, Park7, Itm2c,
Wdr83os, Map2k5, Gclc, RT1-Da, Copb2, Gstp1, Pfdn1, Mgat1, Enpep, Bex3, Gldc, Mif, Cuta, Gusb, Plat, Cyp3a23-3a1, Ebpl, Ephx1, Nedd8, Tmed10, Rhoc, Vkorc1, Rbpms2, Adi1, Dnpep,
Serping1, Tmem205, Acadm, Cmpk1, Psmd2, Myadm, Ilk, Palm2akap2, Mrfap1, Bcap31, Csrp1, Psma2, Cfi, Micos10, Tst, Akt1, Lage3, Lrpap1, Apoa2, HSD3B, Nipsnap1, Ca3, Mrps33, Hadh, Tbca,
Pon1, Btbd2, Hsd17b6, Havcr1, LOC100910973

Set: Tacrolimus-50 uM in DMSO-Rat-Primary rat hepatocytes-1d
